LJP006 HCC515 24H-PI-103-3.33
Homo sapiens, Enrichr library LINCS L1000 Chem Pert

Set type: genes differentially expressed after treatment with a drug or compound
Resource: https://clue.io/

Up-regulated or higher (80):
- H2BC5 (H2B clustered histone 5)
- PENK (proenkephalin)
- TSC22D3 (TSC22 domain family member 3)
- CD44 (CD44 molecule (IN blood group))
- CLIC3 (CLIC family member 3)
- F8 (coagulation factor VIII)
- AOX1 (aldehyde oxidase 1)
- SORL1 (sortilin related receptor 1)
- ADH1B (alcohol dehydrogenase 1B (class I), beta polypeptide)
- HBP1 (HMG-box transcription factor 1)
- FMO2 (flavin containing dimethylaniline monoxygenase 2)
- MXRA7 (matrix remodeling associated 7)
- TPP1 (tripeptidyl peptidase 1)
- CRIP2 (cysteine rich protein 2)
- TGFBR2 (transforming growth factor beta receptor 2)
- MUC5B (mucin 5B, oligomeric mucus/gel-forming)
- FGF13 (fibroblast growth factor 13)
- KRT7 (keratin 7)
- SCNN1A (sodium channel epithelial 1 subunit alpha)
- GSN (gelsolin)
- ANXA2 (annexin A2)
- GOLGA8H (golgin A8 family member H)
- EMP1 (epithelial membrane protein 1)
- IGFBP7 (insulin like growth factor binding protein 7)
- PAM (peptidylglycine alpha-amidating monooxygenase)
- NUPR1 (nuclear protein 1, transcriptional regulator)
- CYP4B1 (cytochrome P450 family 4 subfamily B member 1)
- CRIP1 (cysteine rich protein 1)
- APOD (apolipoprotein D)
- EIF4B (eukaryotic translation initiation factor 4B)
- SLC34A2 (solute carrier family 34 member 2)
- TFPI (tissue factor pathway inhibitor)
- FAXDC2 (fatty acid hydroxylase domain containing 2)
- RIPOR2 (RHO family interacting cell polarization regulator 2)
- MEIS1 (Meis homeobox 1)
- TCTA (T cell leukemia translocation altered)
- RABAC1 (Rab acceptor 1)
- CDKN2A (cyclin dependent kinase inhibitor 2A)
- DCTN3 (dynactin subunit 3)
- KLF6 (KLF transcription factor 6)
- NEDD9 (neural precursor cell expressed, developmentally down-regulated 9)
- SERPINF1 (serpin family F member 1)
- ASMTL (acetylserotonin O-methyltransferase like)
- FOXO4 (forkhead box O4)
- SATB1 (SATB homeobox 1)
- ZNF185 (zinc finger protein 185 with LIM domain)
- MSMB (microseminoprotein beta)
- DHRS3 (dehydrogenase/reductase 3)
- CP (ceruloplasmin)
- GLUL (glutamate-ammonia ligase)
- PLCB4 (phospholipase C beta 4)
- GPX3 (glutathione peroxidase 3)
- DKK3 (dickkopf Wnt signaling pathway inhibitor 3)
- CRISP3 (cysteine rich secretory protein 3)
- ALDH6A1 (aldehyde dehydrogenase 6 family member A1)
- NEBL (nebulette)
- NEAT1 (nuclear paraspeckle assembly transcript 1)
- EIF1AY (eukaryotic translation initiation factor 1A Y-linked)
- EPHA3 (EPH receptor A3)
- KLHL24 (kelch like family member 24)
- ANKRD36B (ankyrin repeat domain 36B)
- ARMCX1 (armadillo repeat containing X-linked 1)
- ATP10A (ATPase phospholipid transporting 10A (putative))
- RARRES1 (retinoic acid receptor responder 1)
- CFD (complement factor D)
- DKK1 (dickkopf Wnt signaling pathway inhibitor 1)
- NPIPB3 (nuclear pore complex interacting protein family member B3)
- RRAS (RAS related)
- SNHG32 (small nucleolar RNA host gene 32)
- TIMP3 (TIMP metallopeptidase inhibitor 3)
- PCP4 (Purkinje cell protein 4)
- PPL (periplakin)
- H2AC6 (H2A clustered histone 6)
- LETMD1 (LETM1 domain containing 1)
- IGBP1 (immunoglobulin binding protein 1)
- ASCL1 (achaete-scute family bHLH transcription factor 1)
- SLC14A1 (solute carrier family 14 member 1 (Kidd blood group))
- BEX1 (brain expressed X-linked 1)
- GRN (granulin precursor)
- CST1 (cystatin SN)

Down-regulated or lower (58):
- ABCE1 (ATP binding cassette subfamily E member 1)
- ALDH1A1 (aldehyde dehydrogenase 1 family member A1)
- ANPEP (alanyl aminopeptidase, membrane)
- BOP1 (BOP1 ribosomal biogenesis factor)
- CA2 (carbonic anhydrase 2)
- CCDC86 (coiled-coil domain containing 86)
- CCL2 (C-C motif chemokine ligand 2)
- CDC25A (cell division cycle 25A)
- CDC6 (cell division cycle 6)
- CTPS1 (CTP synthase 1)
- CXCL1 (C-X-C motif chemokine ligand 1)
- CXCL8 (C-X-C motif chemokine ligand 8)
- DTL (denticleless E3 ubiquitin protein ligase adapter)
- ELP1 (elongator acetyltransferase complex subunit 1)
- ENPP2 (ectonucleotide pyrophosphatase/phosphodiesterase 2)
- EREG (epiregulin)
- EZH2 (enhancer of zeste 2 polycomb repressive complex 2 subunit)
- FABP5 (fatty acid binding protein 5)
- FEN1 (flap structure-specific endonuclease 1)
- FOSL1 (FOS like 1, AP-1 transcription factor subunit)
- GAL (galanin and GMAP prepropeptide)
- GINS1 (GINS complex subunit 1)
- GINS2 (GINS complex subunit 2)
- H1-0 (H1.0 linker histone)
- HMBS (hydroxymethylbilane synthase)
- HNRNPAB (heterogeneous nuclear ribonucleoprotein A/B)
- IGFBP3 (insulin like growth factor binding protein 3)
- IL1R2 (interleukin 1 receptor type 2)
- LYZ (lysozyme)
- MAPK13 (mitogen-activated protein kinase 13)
- MCM10 (minichromosome maintenance 10 replication initiation factor)
- MCM3 (minichromosome maintenance complex component 3)
- MCM4 (minichromosome maintenance complex component 4)
- MCM6 (minichromosome maintenance complex component 6)
- ME2 (malic enzyme 2)
- MICALL1 (MICAL like 1)
- MOCOS (molybdenum cofactor sulfurase)
- MRPL12 (mitochondrial ribosomal protein L12)
- NCAPG2 (non-SMC condensin II complex subunit G2)
- NMU (neuromedin U)
- NOLC1 (nucleolar and coiled-body phosphoprotein 1)
- PCNA (proliferating cell nuclear antigen)
- PLOD2 (procollagen-lysine,2-oxoglutarate 5-dioxygenase 2)
- POLE2 (DNA polymerase epsilon 2, accessory subunit)
- PPIF (peptidylprolyl isomerase F)
- PSPH (phosphoserine phosphatase)
- RFC2 (replication factor C subunit 2)
- RFC5 (replication factor C subunit 5)
- RRM2 (ribonucleotide reductase regulatory subunit M2)
- SERPINE2 (serpin family E member 2)
- SRM (spermidine synthase)
- TFRC (transferrin receptor)
- TIMELESS (timeless circadian regulator)
- TMEM158 (transmembrane protein 158)
- TMEM45A (transmembrane protein 45A)
- TRIB3 (tribbles pseudokinase 3)
- TUBG1 (tubulin gamma 1)
- YWHAB (tyrosine 3-monooxygenase/tryptophan 5-monooxygenase activation protein beta)
